TINF2
Homo sapiens, Harmonizome dataset LINCS L1000 CMAP CRISPR Knockout Consensus Signatures

TERF1 (TRF1)-interacting nuclear factor 2. This gene encodes one of the proteins of the shelterin, or telosome, complex which protects telomeres by allowing the cell to distinguish between telomeres and regions of DNA damage. The protein encoded by this gene is a critical part of shelterin; it interacts with the three DNA-binding proteins of the shelterin complex, and it is important for assembly of the complex. Mutations in this gene cause dyskeratosis congenita (DKC), an inherited bone marrow failure syndrome. [provided by RefSeq, Mar 2010] (NCBI Entrez Gene Database, 26277)

Link: https://ncbi.nlm.nih.gov/gene/26277
Set type: gene perturbation
Association: gene-gene associations by differential expression of gene A following perturbation of gene B
Measurement: gene expression by L1000 assay

Increased expression (250):
CASP10, PAK1, S100A8, TPD52L1, RHOB, LPAR6, CSRP3, EIF5A, GIMAP4, LYZ, FXYD3, ALOX5, CEMIP, CFI, CXCL10, PLA2G2A, AKR1C3, ADI1, MDFIC, EVI2A, CXCL11, CAMK2N1, MS4A6A, NMU, GBP2,
MAL, ZDHHC6, IGSF6, DCK, GIMAP6, ID1, BLVRB, DYNLT3, CCR2, SORD, TNFSF10, RGS10, IL32, SERPINB9, CXCL9, ALDH1A1, CPVL, CD2, DCXR, MARCHF1, IDO1, CYBB, CARMIL1, TMEM230, TBC1D9,
GPX1, DEPP1, MS4A4A, RNASET2, PI3, CSGALNACT1, GSTO1, TPM4, HILPDA, GALNT12, SLC2A5, CD86, DAPK1, CASP8, GLUL, S100A9, CTNND1, TADA2A, NAT1, TNFAIP2, FYB1, TLR1, SPINT2, GLIPR1, CLEC4A,
SLC16A1, PPP1R3C, SCEL, COMMD10, SLC6A8, CNN3, GAP43, AXL, CTSS, ABLIM1, ADM, CAPZA2, TAL1, CASP2, EHBP1, PRDX2, CD300A, CD53, ADPRM, LST1, MSR1, GCA, FCER1A, CDK14, MPP1,
SC5D, FCGR2A, ANXA1, IDH2, VAMP5, GALNT3, NTS, TMEM176B, GSTM3, MAT2B, UAP1, C1orf54, PIP5K1B, ETHE1, GJA1, KCNN4, NQO2, CCNA2, FHIT, GIMAP5, ATG5, PLS3, NPL, SUB1, IL15,
GBP1, P2RY14, CETN2, CSTA, TM6SF1, PRKACB, WDR70, CLDN10, COG5, VSIG4, SERPINB1, GLO1, STK38L, DNAJA3, TSPAN13, EFEMP1, COPS4, POLB, TSPAN1, FUCA1, MNDA, ABHD10, RASGRP1, RPRD1A, RNASE6,
CLCN3, PREB, PEA15, CLDND1, CHEK2, DUOX2, TMSB15A, CRLF3, CTSB, NDFIP1, CAV1, RLIG1, GASK1B, NUP37, CADM1, FBXL5, KLK10, SRBD1, CCR5, PPP2R3C, NRN1, PSMD10, TM9SF3, NAGK, GPR65,
ARHGAP5, MRPL40, FPR1, SULF1, ANKRD49, GSTP1, IL2RG, NCF2, ERAP2, SELL, C1QA, PSME1, RANBP1, C1QB, PGD, DHRS3, HHEX, PRKCQ, CD55, EAPP, TMEM135, RALB, LGALS13, CD99, RRAS,
BPGM, SLC15A2, RNF14, PREPL, GPRC5A, ZBED2, CEP68, PEX3, APOL2, SMCO4, ARHGEF3, FCGR2B, MEX3D, TMEM106C, NKX3-1, COX6B1, CYBRD1, SH3TC1, DLGAP5, BACH1, TSPAN7, DAB2, ALCAM, NOX4, CD48,
DNTT, PIN1, MRPL17, FRMD4B, CPE, CASP1, CYFIP1, TGM2, SLC2A1, PLAU, TSPAN6, SSR3, POT1, MRPL39, ATP6V1B2, LIPT1, MAD2L1, SNX10, ARG2, NDP, RARRES1, ELP5, ALDH2, SHTN1, CAPNS1

Decreased expression (249):
GAPDH, PUF60, APOD, LY6E, KRT14, IER5, SRPX, HSPA1A, CYP4B1, GNAS, MX1, PTN, ANKRD11, ISG15, JMJD6, PKD1P1, GREM1, LAMP5, AMDHD2, MBL2, BRD2, RET, PEG10, SYNM, NVL,
MLPH, DEGS1, NPIPA1, BEX1, GOLGA8A, BRD4, SPINK1, COL9A3, PCOLCE2, POSTN, STK10, FABP4, TSPYL5, CALML5, DSP, SLC75A1, MYH11, LGALS3BP, IFI27, PLPP2, SCRIB, SYBU, MGLL, MICAL1, MMP1,
TFF3, OXTR, PDGFRA, IFIT1, MEIS1, COL3A1, CXCL14, TYRP1, CYFIP2, SCUBE2, COL1A1, PCDH9, PNN, SQLE, SCG5, TGFBR3, DCLK1, IFI44L, EEF1D, PABPC3, PBX3, FBXW12, MATN2, CHD4, AGAP1,
KRT23, IL17RB, KIF1A, TNFAIP3, LDOC1, SMAD7, DYNLL1, GOLGA8H, PIP, MAFG, TPPP3, PROM1, TXLNA, AKAP8, PAX5, SCGB2A2, TENT5A, SCGB2A1, NAV2, SWAP70, PPIF, INAVA, RFTN1, SPRY4, SLC16A6,
FGFR1, CRABP2, ZIC1, CTSA, COL16A1, DNMT3A, VGF, ZFP36L1, SPRY2, CLCN7, KLC1, USP13, PFKL, PLEKHB1, MCM2, CLDN3, RUNX3, COL6A3, IFI6, SKIC2, HIP1R, CTSG, SYNGR3, DSC1, HNRNPM,
LORICRIN, REV3L, ARFGAP3, CD79A, NBPF10, HEY1, SLC52A2, SF3B2, LRRFIP1, TMEM255A, TACC2, STK26, ADCY1, TAC1, PILRB, TOB1, CXCL8, AKR1C2, EYA1, RAP2A, CDV3, WBP11, FGL1, IRX5, HNRNPA2B1,
IRF7, GAREM1, MPDZ, NEAT1, TIMP4, NOTCH2NLA, HSF1, KCNN2, CPSF1, MOK, ELAPOR1, DUSP2, FLNC, BAHCC1, PFN2, ZNF160, EFHD1, MYLIP, DDX3Y, SERPINB2, PTP4A3, CXCL1, SRRT, G0S2, NFATC3,
RRAGC, CAPN3, LAMP1, DPT, CHP2, ZBTB1, KRT5, SLIT2, YBX1, LRIG1, PDGFRL, ATP1B3, BOP1, INSM1, SNRNP70, POLG2, NR4A2, GNG11, QPRT, BCHE, TUBB2B, ZBTB16, LCP1, WDTC1, ANK2,
NUDC, CXCL6, ADAM8, CCL21, GSK3B, ZNF721, PLXNA2, PDE4DIP, NUP210, MVP, MX2, GGA1, DNAJA1, MAPK8IP3, CSPP1, DLK1, ZFHX4, MAF, KLK5, PLXNA1, RIMS2, HSPH1, CHD1L, TUBA1A, SIKE1,
CTSD, SMTN, PKD1, BANP, DDX11, STC2, RAB21, HNRNPDL, KIF5B, FARP1, PABPC4, CHD7, PGS1, RSRC2, RASGRP3, ACSL1, FOXJ3, ATP1A2, COL9A2, PLXNB3, RNF139, PDPK1, A2M, SCARB1
